Gene set: Mapping Allelome Tissue-Specific Allelic GSE75957 8
Species: Mus musculus
Database: Enrichr library RNAseq Automatic GEO Signatures Mouse
Study: GSE75957
Set type: genes differentially expressed between conditions of a GEO RNA-seq study

Up-regulated or higher (250):
6430548M08Rik, Aatk, Abat, Abca2, Adam22, Adam23, Adarb1, Add2, Adgrl3, Adora1, Agap1, Agtpbp1, Ahi1, Akap11, Akt3, Amigo1, Ank2, Hap1, Aplp1, Apoe, Arhgap35, Arhgef4, Arhgef9, Asrgl1, Atp1b1,
Atp6v0e2, Atp8a1, Atrx, Bicd1, Bin1, Btbd8, Cacna1a, Hpca, Cacnb4, Calm1, Calm3, Camk2b, Camk2g, Camkk2, Cbx6, Cdc42bpa, Cdh2, Cep170, Chd9, Chn1, Clasp2, Clstn1, Clstn3, Clu, Cntn1, Cpe,
Cplx1, Cplx2, Cspg5, Cx3cl1, Cyfip2, Dennd5b, Dlg4, Dmtn, Dnajc18, Dnajc27, Dnm1, Dnm3, Dpp10, Dpp6, Dpysl2, Dzip1, Dzip3, Elavl3, Elmod1, Eno2, Enpp5, Fam131a, Fam234b, Fbxw7, Fmn1,
Fry, Gabbr1, Gad1, Garnl3, Gas7, Gls, Glul, Gm21769, Gnai1, Gnao1, Gnl3l, Gphn, Gpm6a, Gpm6b, Gprasp1, Gprasp2, Gramd1b, Grk3, Hdac11, Hspa4l, Hycc2, Impact, Inpp5f, Kansl1l, Kcna2,
Kcnj10, Kidins220, Kif1a, Kif1b, Kif21a, Kif3c, Kif5a, Kif5c, Kifap3, Kifc2, Klc2, Klf9, Lrp11, Lzts3, Mal, Map1b, Map2, Mapt, Mbnl1, Mcf2l, Mfsd6, Micu3, Mmp17, Pfn2, mt-Atp8,
Mtrnr2l7, Mturn, Myo5a, Nap1l5, Napb, Napg, Nat8l, Nbea, Ncald, Ncdn, Ncs1, Ndrg3, Neo1, Neto2, Nf1, Nmnat2, Nr1d2, Nrcam, Nrip3, Nsf, Nsmf, Ogfrl1, Olfm1, Osbpl1a, Osbpl6,
Oxr1, Pacsin1, Pcmtd1, Pde4d, Pdp1, Pdxk, Pgbd5, Pgm2l1, Pkia, Pak1, Plcl2, Plcxd2, Plekhb2, Plp1, Ppm1k, Ppp1r9b, Ppp3ca, Mbp, Prkacb, Prkar1b, Prkcg, Prnp, Psd3, Ptbp2, Ptpn4,
Ptprd, Ptprs, Rab3a, Rab6a, Rabgap1l, Ralgapa1, Rap1gap2, Rapgef4, Rasgrf1, Reep1, Rims3, Rnf227, Rusc1, Sacs, Scd2, Scg5, Schip1, Scoc, Scrn1, Serinc1, Serpini1, Sez6l2, Sgsm1, Sirpa, Slc1a2,
Slc22a17, Slc8a1, Snn, Sorl1, Sort1, Sparcl1, Spire1, Spock1, Spock2, Spred1, Sptbn2, Sptbn4, Srpk2, Ssbp2, Ssx2ip, Stmn2, Strbp, Stx1b, Stxbp1, Sv2b, Syne1, Syngr1, Syp, Syt11, Syt7,
Tcaf1, Tef, Thra, Thy1, Tmod2, Tmx4, Tppp, Trim2, Trim37, Trio, Tspan2, Tspan7, Tspyl2, Tspyl4, Ttbk2, Ttc3, Ttll7, Ttyh1, Uchl1, Unc5c, Wdr13, Zbtb4, Zfp267, Zfyve9

Down-regulated or lower (250):
Acadm, Aco1, Actg1, Actn4, Adcy7, Adgrf5, Adgrg1, Adgrg6, Afap1, Ahnak, Amot, Anapc2, Anp32b, Anxa11, Anxa2, Anxa4, Anxa5, Aprt, Arf2, Arhgap29, Arhgap31, Arhgef1, Arhgef6, Arpc1b, Ass1,
Atp11a, Atxn10, Baz2a, Bbx, Bcap31, Bcar3, Brpf3, Btg2, C2cd2, Cald1, Calu, Caskin1, Cd164, Cd9, Cdh5, Cdkn1c, Col4a1, Col4a2, Crip2, Ctnna1, Ctnnd1, Cul4b, Cul7, Cyb5r3, Dag1,
Ddb1, Dlk1, Dnm2, Dock5, Dsp, Dysf, Eif1a, Eif3a, Eif4g1, Eif5b, Entpd1, Epas1, Eps8l2, Erlin2, Esam, Ets2, Ezr, Fabp3, Fam120a, Fbxl19, Fermt2, Fkbp9, Flnb, Fn1, Ftl1,
Furin, Ganab, Gata2, Gjb2, Glmp, Gm11410, Gm2a, Gm8730, Gm8797, Gnai2, Gnai3, Gng12, Grb10, Hadh, Hdlbp, Hic2, Hmgn1, Hmgn2, Hnrnpa2b1, Hnrnpf, Hsd17b11, Hsd17b4, Hspg2, Ifnar1, Igf2,
Igf2r, Inf2, Inppl1, Iqgap1, Itgb1, Jade1, Jade3, Kank1, Kdm1b, Klf6, Klhl13, Kmt5a, Krt7, Krt8, Lama1, Lama5, Lamb1, Lamb2, Lamc1, Las1l, Lasp1, Lepr, Lgals1, Lima1, Limd1,
Lims1, Lrp10, Maged2, Map4k4, Marcksl1, Mest, Mlec, Mmp15, Mob1a, Morc4, Mtmr4, Mvp, Myadm, Myh9, Myl12a, Myo10, Myo1c, Myof, N4bp2, Nabp1, Ndrg1, Niban2, Nid1, Nid2, Obsl1,
Odc1, P4hb, Pcbp1, Pdlim1, Pecam1, Peg10, Pex5, Pgd, Plagl1, Plekhh1, Plxnb1, Podxl, Poldip3, Prdx4, Ptbp1, Ptbp3, Ptma, Tns1, Rack1, Rad21, Rap1b, Rap2c, Rapgef1, Rbbp7, Rbms1,
Rbms2, Rflnb, Rhoa, Rlim, Rnd2, Rnf4, Rpl10, Rpl3, Rplp0, Rps16, Rps19, Rps27a, Rrbp1, Rxra, Sec24c, Septin2, Septin9, Serpinh1, Sfmbt2, Shisa5, Sin3b, Slc13a4, Slc16a1, Slc2a1, Slc35f5,
Slc38a1, Slc38a4, Slc39a14, Slc3a2, Slc40a1, Slc4a2, Slc7a5, Smtn, Snx9, Stard8, Stt3a, Surf4, Tacc2, Tagln2, Tardbp, Tbrg1, Tdrp, Tfrc, Tgfbr3, Tgm2, Thbd, Tinagl1, Tln1, Tmem123, Tmod3,
Tns2, Tns3, Tpcn1, Tpm4, Tpt1, Trim41, Trpv2, Txn1, Txnip, Uaca, Uba6, Ube2h, Ube2z, Unc119b, Vasp, Vat1, Vcl, Wasf2, Wwc2, Wwtr1, Yap1, Zbtb10, Zc3hav1, Zfp568, Zfp655
